isopropanol
Homo sapiens, Harmonizome dataset LINCS L1000 CMAP Chemical Perturbation Consensus Signatures

Set type: small molecule perturbation
Association: gene-small molecule associations by differential expression of gene following small molecule perturbation
Measurement: gene expression by L1000 assay

Decreased expression (1):
- CHN1 (chimerin 1)
